# flecainide-3843

Organism: Homo sapiens
Source: Harmonizome dataset CMAP Signatures of Differentially Expressed Genes for Small Molecules
Set type: small molecule perturbation
Association: gene-small molecule associations by differential expression of gene following small molecule perturbation
Measurement: gene expression by microarray

Increased expression (100):
ACKR5, ADAM8, AKAP13, ANGPTL2, ANKFY1, ARHGEF11, ATP11A, ATP9B, BCAM, BICD1, BTG2, CAMK2B, CASP2, CCNJL, CD34, COL1A1, CTIF, CXCR4, CYLD, DAPK3, DST, DUSP1, EIF4EBP2, EML2, EPHB2,
ERCC2, ESR1, EZR, FBXW10B, FUS, GLDC, GLYR1, GPR176, GSN, HEMK1, HIC2, HTR4, IDS, IFT27, IL6ST, KCNK2, KITLG, KLF13, KMT2A, LAMP1, LSS, MAPK14, MCF2L, MCTP1, MET,
NDRG2, NEAT1, NEU3, NF1, NOL12, NR6A1, NRG1, NUMA1, NUP188, PARP3, PEG10, PHF3, POM121, PPP2CB, PVR, RBM5, REM1, RIMS3, RRBP1, RRN3P1, SCAND2P, SCUBE3, SLC16A3, SP1, SPEG,
SPRR1A, SRSF7, STXBP6, SWAP70, TDRD12, TFR2, THBS1, TICAM1, TLE1, TMCC2, TMLHE, TNFRSF25, TOB2, TRA2A, TRAF4, TRIM10, TRMT44, TSC22D2, WASL, WNT10B, XYLB, ZFPL1, ZNF480, ZNF506, ZXDB

Decreased expression (97):
AFAP1, ALOX15, AMH, AMPD1, ATP6V0A4, BIRC7, C4BPA, CALML5, CATSPERZ, CCDC71, CDC42EP1, CFD, CSTA, CTNNB1, CUL9, DAPP1, DFFB, DMTN, DNM1, DOC2A, DUSP2, EMID1, FAM53B, FBXO2, FBXO31,
FGD1, FGF4, FKBP1B, FLJ22184, FOXD1, GAMT, GK3, H1-5, H4C3, HDAC5, HERC5, HPS6, IFT54, IL1RAPL2, INPP1, IQSEC2, KCNK12, LGALS4, LIME1, LMNB1, LOC390998, LOC729164, LRFN3, MAB21L4, MAP3K8,
NDST2, NFKBIL1, NPIPB15, NRGN, NUDT18, P3H4, PHLDA3, PITPNM1, PLCD1, RAB33B, RNF123, RPL23AP7, RUNDC3B, SCGB2A2, SDC3, SHARPIN, SLC38A12, SLC43A1, SLC67A1-AS, SMARCD3, SMIM14, SMPDL3B, SRD5A3, SSR3, TCTN2,
TFF2, THRAP3, TOR4A, TRAF5, TRAF6, TRDMT1, TRIM21, TRPV6, TTBK2, TUBA3C, TUBA4B, TYRP1, UBQLN4, USP19, WDR25, ZBTB48, ZC3H3, ZNF286A, ZNF358, ZNF484, ZNF639, ZSCAN2
